Organism: Homo sapiens
Source: Enrichr library LINCS L1000 Chem Pert
Set type: genes differentially expressed after treatment with a drug or compound
Resource: https://clue.io/

Up-regulated or higher (130):
- ACOX3 (acyl-CoA oxidase 3, pristanoyl)
- ADH5 (alcohol dehydrogenase 5 (class III), chi polypeptide)
- ADSL (adenylosuccinate lyase)
- AIRIM (AFG2 interacting ribosome maturation factor)
- AKR1C1 (aldo-keto reductase family 1 member C1)
- ALDH1L1 (aldehyde dehydrogenase 1 family member L1)
- ALDH9A1 (aldehyde dehydrogenase 9 family member A1)
- ALDOB (aldolase, fructose-bisphosphate B)
- ANKRD12 (ankyrin repeat domain 12)
- AP2B1 (adaptor related protein complex 2 subunit beta 1)
- AP3S2 (adaptor related protein complex 3 subunit sigma 2)
- APOC4 (apolipoprotein C4)
- APOE (apolipoprotein E)
- APOOL (apolipoprotein O like)
- APRT (adenine phosphoribosyltransferase)
- ARHGEF3 (Rho guanine nucleotide exchange factor 3)
- ARID1A (AT-rich interaction domain 1A)
- ARMC6 (armadillo repeat containing 6)
- ASB6 (ankyrin repeat and SOCS box containing 6)
- ASCL1 (achaete-scute family bHLH transcription factor 1)
- ASCL3 (achaete-scute family bHLH transcription factor 3)
- ASF1B (anti-silencing function 1B histone chaperone)
- ASGR2 (asialoglycoprotein receptor 2)
- ATP5MG (ATP synthase membrane subunit g)
- ATXN10 (ataxin 10)
- ATXN2L (ataxin 2 like)
- AVIL (advillin)
- B3GALT1 (beta-1,3-galactosyltransferase 1)
- BEX4 (brain expressed X-linked 4)
- BNC2 (basonuclin zinc finger protein 2)
- BRCA2 (BRCA2 DNA repair associated)
- BTF3P11 (basic transcription factor 3 pseudogene 11)
- C19orf53 (chromosome 19 open reading frame 53)
- CAPN6 (calpain 6)
- CARD8 (caspase recruitment domain family member 8)
- CASKIN2 (CASK interacting protein 2)
- CASP1 (caspase 1)
- CAV1 (caveolin 1)
- CAV2 (caveolin 2)
- CBFA2T2 (CBFA2/RUNX1 partner transcriptional co-repressor 2)
- CCDC106 (coiled-coil domain containing 106)
- CCNA2 (cyclin A2)
- CCNI (cyclin I)
- CCR9 (C-C motif chemokine receptor 9)
- CD40 (CD40 molecule)
- CD47 (CD47 molecule)
- CD58 (CD58 molecule)
- CD81 (CD81 molecule)
- CDC14A (cell division cycle 14A)
- CDC20 (cell division cycle 20)
- CDHR1 (cadherin related family member 1)
- CDK1 (cyclin dependent kinase 1)
- CEP72 (centrosomal protein 72)
- CGGBP1 (CGG triplet repeat binding protein 1)
- CHRNG (cholinergic receptor nicotinic gamma subunit)
- CLDND1 (claudin domain containing 1)
- CLEC10A (C-type lectin domain containing 10A)
- CLEC1B (C-type lectin domain family 1 member B)
- CLN3 (CLN3 lysosomal/endosomal transmembrane protein, battenin)
- CLN5 (CLN5 lysosomal BMP synthase)
- CNOT1 (CCR4-NOT transcription complex subunit 1)
- CNPPD1 (cyclin Pas1/PHO80 domain containing 1)
- COMMD4 (COMM domain containing 4)
- CSN3 (casein kappa)
- CWH43 (cell wall biogenesis 43 C-terminal homolog)
- CYP2R1 (cytochrome P450 family 2 subfamily R member 1)
- DCAF11 (DDB1 and CUL4 associated factor 11)
- DGCR6L (DiGeorge syndrome critical region gene 6 like)
- DGCR8 (DGCR8 microprocessor complex subunit)
- DPT (dermatopontin)
- DSG2 (desmoglein 2)
- DUSP10 (dual specificity phosphatase 10)
- DUSP22 (dual specificity phosphatase 22)
- DVL2 (dishevelled segment polarity protein 2)
- DYRK2 (dual specificity tyrosine phosphorylation regulated kinase 2)
- EBP (EBP cholestenol delta-isomerase)
- EIF3B (eukaryotic translation initiation factor 3 subunit B)
- ENTPD4 (ectonucleoside triphosphate diphosphohydrolase 4)
- EP300 (EP300 lysine acetyltransferase)
- EPB41L1 (erythrocyte membrane protein band 4.1 like 1)
- EPRS1 (glutamyl-prolyl-tRNA synthetase 1)
- ERGIC3 (ERGIC and golgi 3)
- ERLIN1 (ER lipid raft associated 1)
- FDFT1 (farnesyl-diphosphate farnesyltransferase 1)
- FGFR2 (fibroblast growth factor receptor 2)
- FHL5 (four and a half LIM domains 5)
- FOSL2 (FOS like 2, AP-1 transcription factor subunit)
- GART (phosphoribosylglycinamide formyltransferase, phosphoribosylglycinamide synthetase, phosphoribosylaminoimidazole synthetase)
- GATA1 (GATA binding protein 1)
- GBE1 (1,4-alpha-glucan branching enzyme 1)
- GGT1 (gamma-glutamyltransferase 1)
- GHR (growth hormone receptor)
- GNAI2 (G protein subunit alpha i2)
- GRK6 (G protein-coupled receptor kinase 6)
- GRM4 (glutamate metabotropic receptor 4)
- GTF2H2B (general transcription factor IIH subunit 2B (pseudogene))
- GTPBP8 (GTP binding protein 8)
- HBS1L (HBS1 like translational GTPase)
- HEXB (hexosaminidase subunit beta)
- HLF (HLF transcription factor, PAR bZIP family member)
- HRAS (HRas proto-oncogene, GTPase)
- IL22RA1 (interleukin 22 receptor subunit alpha 1)
- JPT2 (Jupiter microtubule associated homolog 2)
- KCND3 (potassium voltage-gated channel subfamily D member 3)
- LOC100170939
- MBNL2 (muscleblind like splicing regulator 2)
- METTL4 (methyltransferase 4, N6-adenosine)
- MPC2 (mitochondrial pyruvate carrier 2)
- NOC2L (NOC2 like nucleolar associated transcriptional repressor)
- NOP14-AS1 (NOP14 antisense RNA 1)
- NOSIP (nitric oxide synthase interacting protein)
- PDHX (pyruvate dehydrogenase complex component X)
- PEX5 (peroxisomal biogenesis factor 5)
- PROS1 (protein S)
- PTBP2 (polypyrimidine tract binding protein 2)
- PTGES (prostaglandin E synthase)
- PTPRF (protein tyrosine phosphatase receptor type F)
- RABEPK (Rab9 effector protein with kelch motifs)
- RAC2 (Rac family small GTPase 2)
- RAP1GAP (RAP1 GTPase activating protein)
- RPAP1 (RNA polymerase II associated protein 1)
- SND1-IT1 (SND1 intronic transcript 1)
- SORBS3 (sorbin and SH3 domain containing 3)
- TDRD3 (tudor domain containing 3)
- TMEM50A (transmembrane protein 50A)
- VAV3 (vav guanine nucleotide exchange factor 3)
- ZNF813 (zinc finger protein 813)
- ZWILCH (zwilch kinetochore protein)
- ZWINT (ZW10 interacting kinetochore protein)
- ZXDB (zinc finger X-linked duplicated B)

Down-regulated or lower (45):
ADAM5 ADRB2 ARHGAP25 ASB1 ATP5MJ AURKA C8A CACNA1I CALU CCND3 CDK10 COA1 CPOX DDX5 DPP6 DRAM1 DTNA ECEL1 EID1 GALNT7 GFI1B GPRC5B GRIA3 HAVCR1 IFNA2
ITCH ITGB3 ITGB5 ITPK1 KERA KIF5B LAX1 MACF1 MTCL1 NTRK2 NUMA1 OXCT1 PPP1R7 STAT5B TIMM17B TSPAN4 YRDC ZNF329 ZNF821 ZNF83

Gene set: CPC006 HT29 24H-BRD-K26664453-10.0
